Organism: Homo sapiens
Source: Harmonizome dataset NIBR DRUG-seq U2OS MoA Box Gene Expression Profiles
Set type: drug perturbation
Association: gene-drug perturbation associations by differential expression of gene following drug perturbation
Measurement: gene expression by RNA-seq

Increased expression (1):
- TIMM8B (translocase of inner mitochondrial membrane 8 homolog B)

Gene set: AW-15-2439_1uM
Dose=1uM, 4-(Naphthalen-1-yl)-2-aminothiazole, 5-HT2B Antagonists targeting HTR2B (Novartis, 151342)
Link: https://pubchem.ncbi.nlm.nih.gov/compound/151342
